Organism: Homo sapiens
Source: ChEA3 benchmark signatures
Content: genes that go down after a single transcription factor is knocked out, knocked down or overexpressed (GEO study)

Genes (429):
ABT1, ACADVL, ACOT13, ADAM19, ADORA2B, ADPRM, AEBP1, AFAP1L2, AIM2, AKAP12, ALDH2, ALKAL2, ANKRD22, ANTXR2, ANXA9, AOX1, APOBEC3B, APOBEC3G, APOC1, APOL6, ARHGDIB, ARL14, ARL4C, ARMCX1, ARNT2,
ARTN, AS3MT, BEAN1, BEND6, BICRAL, BLOC1S5, BST2, BTN2A1, BTN2A2, BTN3A2, BTN3A3, C4BPB, CALB1, CAP2, CAPN8, CARD6, CARD8-AS1, CBLC, CCDC126, CCDC80, CCL20, CCL5, CCN1, CCN2, CD274,
CD302, CD83, CDC27, CDH2, CDKN1A, CEMIP2, CENPQ, CENPV, CHRNB1, CKB, CLDN11, CLTRN, CMPK2, CNPY3, COL13A1, COL9A3, CPT1C, CRYGD, CST6, CTHRC1, CTSH, CXCL1, CXCL11, CXCL16, CXCL3,
CXCL5, CXCL6, CXCL8, DAPP1, DCLK1, DDAH2, DDIT4L, DDR1, DDX60, DENND2A, DNAJA4, DNAJC28, DSC3, DTX3L, DYSF, EDN1, EFEMP2, EFHD1, EGFL7, EIF4A1, ELP5, EMC6, EMP3, ENO2, EPSTI1,
ERO1B, EYA1, FAM221A, FAM50B, FAM8A1, FBLN1, FBP1, FEZ1, FGF11, FGF2, FGFBP1, FGFBP3, FHOD3, FLOT1, FXR2, FZD10, G0S2, GABARAPL1, GARRE1, GBP1, GBP3, GCHFR, GCNT2, GJA1, GJB6,
GLIS3, GLRX, GMPR, GNA15, GPC4, GPR137C, GPR176, GPRASP2, GSDME, GTF2H4, H2BC12L, H2BC9, HASPIN, HCG4, HCP5, HERC5, HLA-A, HLA-B, HLA-C, HLA-E, HLA-F, HLA-G, HLA-J, HMGN4, HOXA5,
HSD17B8, ICAM1, IER3, IFI16, IFI27, IFI27L2, IFI35, IFI44, IFI6, IFIT1, IFIT2, IFIT3, IFITM1, IGFBP3, IGFBP4, IGFBP7, IGFL1, IL11, IL15, IL1A, IL1R2, IL24, IL6, INHBA, INHBB,
INSL4, IRF7, IRF9, ISG20, ITGA2, ITGB6, ITPRIPL1, KBTBD11, KCTD14, KCTD20, KIF3C, KISS1, KMO, KRT13, KRT17, KRT33A, KRT34, KRTAP2-3, LAMC2, LAMP3, LAYN, LCN2, LEMD2, LGALS3BP, LIMA1,
LIPG, LOXL1, LOXL1-AS1, LPAR5, LRRC34, LTB, MAD2L1BP, MAFF, MAL, MAOA, MAP2K4, MAP3K5, MAPK13, MARCHF4, MBOAT1, MDC1, MDFI, MEA1, MED11, MED31, MEIS3P1, MFAP2, MFAP5, MIA, MICB,
MIR155HG, MIS12, MLLT11, MME, MN1, MOXD1, MPDZ, MPZL2, MRM3, MRPL14, MRPS18A, MRPS18B, MT1M, MX1, MX2, MYO1C, NAP1L5, NCF2, NDEL1, NEU1, NEURL1B, NFE2L3, NFKBIE, NFKBIZ, NIBAN1,
NMI, NMNAT2, NPFFR2, NRIP3, NUAK1, NUAK2, OAS1, OAS2, OAS3, OASL, OLFML2A, OLFML3, OLR1, ORC3, OXTR, P2RX4, P2RX5, P2RY2, PAFAH1B1, PARP12, PARP14, PARP9, PCDH7, PDCD1LG2, PEMT,
PEX6, PGBD1, PHETA2, PHF1, PIK3CD, PINK1, PITPNA-AS1, PLAAT4, PLAT, PLAU, PLAUR, PLCB4, PLGRKT, PLPP4, PLSCR4, PLTP, PPP1R18, PROCR, PROM2, PROS1, PRPF8, PRSS16, PRSS3, PRSS8, PSMB8,
PSMB8-AS1, PSMB9, PSTPIP2, PTGS1, PTHLH, PTK7, PTX3, QPCT, RAB23, RAB42, RABEP1, RAC2, RASSF10, RASSF2, RBM24, RBMS2, RBP7, RELB, RFLNB, RGL2, RHEBL1, RIGI, RIMS2, RIPPLY3, RLN2,
RNF175, RNF182, RNF217, RSAD2, S100A3, SAA2, SACK1B, SALL2, SAMD9, SAT2, SERPINB2, SERPINB7, SERPINB9, SERPINE1, SH3BGRL2, SHISA2, SLC16A4, SLC1A3, SLC2A14, SLC2A3, SLCO2A1, SMARCA1, SMURF2, SNCA, SPARC,
SPHK1, SPMIP8, SPNS2, SQOR, SRR, STAT6, STC1, STYK1, SYCP2L, SYNE3, TAP1, TAP2, TAPBP, TBC1D19, TCEA3, TCF19, TFPI2, THBS2, THEMIS2, TKTL1, TLR3, TM6SF1, TMC4, TMEM102, TMEM107,
TMEM170B, TMEM171, TMEM200A, TMEM255A, TMEM256, TMEM40, TMEM52B, TMPRSS11E, TNFAIP3, TNFRSF11B, TNFRSF21, TNFSF15, TNFSF18, TNNC1, TP53, TRAPPC1, TRHDE, TRIM26, TRIM27, TRIM38, TRIM39, TRIM6, TSPAN1, TTBK2, TUBB2B,
UBE2G1, UGT8, ULBP2, UPP1, UVRAG, VEGFC, VSTM1, VWA5A, WASIR1, YIPF3, ZC3H12A, ZNF137P, ZNF18, ZNF184, ZNF204P, ZNF222, ZNF232, ZNF285, ZNF286B, ZNF30, ZNF320, ZNF322, ZNF322P1, ZNF430, ZNF625,
ZSCAN16, ZSCAN26, ZSCAN9, ZSWIM7

Experiment: EGR3 KD HUMAN GSE52108 CREEDSID GENE 2233 DOWN
